# CPC009 PC3 24H-vu0365118-1-10.0

Organism: Homo sapiens
Source: Enrichr library LINCS L1000 Chem Pert
Set type: genes differentially expressed after treatment with a drug or compound
Resource: https://clue.io/

Up-regulated or higher (20):
- NCR3 (natural cytotoxicity triggering receptor 3)
- MAP2K2 (mitogen-activated protein kinase kinase 2)
- ECEL1 (endothelin converting enzyme like 1)
- SMNDC1 (survival motor neuron domain containing 1)
- MT1G (metallothionein 1G)
- AAGAB (alpha and gamma adaptin binding protein)
- ANXA11 (annexin A11)
- ATXN10 (ataxin 10)
- ZNF512B (zinc finger protein 512B)
- PIGF (phosphatidylinositol glycan anchor biosynthesis class F)
- SHTN1 (shootin 1)
- PHKB (phosphorylase kinase regulatory subunit beta)
- MEIS3P1 (Meis homeobox 3 pseudogene 1)
- TGFB2 (transforming growth factor beta 2)
- UBQLN2 (ubiquilin 2)
- ATOSB (atos homolog B)
- MTMR7 (myotubularin related protein 7)
- ERG28 (ergosterol biosynthesis 28 homolog)
- NBR1 (NBR1 autophagy cargo receptor)
- ACAA2 (acetyl-CoA acyltransferase 2)

Down-regulated or lower (35):
CACNB2, MYL9, TM9SF3, ATP6V1D, CA4, CES3, GFPT1, AMACR, CCL5, DMPK, DHX9, BLK, MAPKAPK2, CDKN1A, TSPAN3, HDAC6, CALU, DDX3X, DHRS2, AKR1C1, CDT1, LSR, APOF, CNOT4, PGGHG,
CEP170, FUBP1, TNFRSF21, DUSP3, CDK4, RECK, SYPL1, CLOCK, EHMT1, DKK3
